Up-regulated Genes In Striatum Of HdhQ111 Mice GSE64478
Homo sapiens, Enrichr library HDSigDB Human 2021

Study: GSE64478
Set type: gene signatures collected for Huntington's disease research
Resource: https://www.hdinhd.org/

Genes (44):
- ABHD1 (abhydrolase domain containing 1)
- ACY3 (aminoacylase 3)
- ASL (argininosuccinate lyase)
- ATP10B (ATPase phospholipid transporting 10B (putative))
- CBX4 (chromobox 4)
- CCHCR1 (coiled-coil alpha-helical rod protein 1)
- CEP164 (centrosomal protein 164)
- CHDH (choline dehydrogenase)
- COL17A1 (collagen type XVII alpha 1 chain)
- COL2A1 (collagen type II alpha 1 chain)
- ENPP6 (ectonucleotide pyrophosphatase/phosphodiesterase 6)
- FAHD2A (fumarylacetoacetate hydrolase domain containing 2A)
- FAHD2B (fumarylacetoacetate hydrolase domain containing 2B)
- FAT1 (FAT atypical cadherin 1)
- FLNC (filamin C)
- KLHL1 (kelch like family member 1)
- LMX1B (LIM homeobox transcription factor 1 beta)
- LTK (leukocyte receptor tyrosine kinase)
- N4BP2 (NEDD4 binding protein 2)
- NAGK (N-acetylglucosamine kinase)
- NFYA (nuclear transcription factor Y subunit alpha)
- NNT (nicotinamide nucleotide transhydrogenase)
- NXPH4 (neurexophilin 4)
- ONECUT1 (one cut homeobox 1)
- PCDH11X (protocadherin 11 X-linked)
- PCDH11Y (protocadherin 11 Y-linked)
- PCDHB2 (protocadherin beta 2)
- PCDHGA2 (protocadherin gamma subfamily A, 2)
- PLD6 (phospholipase D family member 6)
- POLR2A (RNA polymerase II subunit A)
- RDH12 (retinol dehydrogenase 12)
- SFMBT2 (Scm like with four mbt domains 2)
- SLC45A3 (solute carrier family 45 member 3)
- SSPOP (SCO-spondin, pseudogene)
- SYDE2 (synapse defective Rho GTPase homolog 2)
- TET2 (tet methylcytosine dioxygenase 2)
- TMC3 (transmembrane channel like 3)
- TMEM267 (transmembrane protein 267)
- TMPRSS5 (transmembrane serine protease 5)
- TNNT2 (troponin T2, cardiac type)
- TPX2 (TPX2 microtubule nucleation factor)
- VILL (villin like)
- WDFY1 (WD repeat and FYVE domain containing 1)
- WT1 (WT1 transcription factor)
